# BRD-A13122391_16-HYDROXYTRIPTOLIDE_HT29_6.0_h_0.08_um

Organism: Homo sapiens
Source: Harmonizome dataset LINCS L1000 CMAP Signatures of Differentially Expressed Genes for Small Molecules
Set type: small molecule perturbation
Association: gene-small molecule associations by differential expression of gene following small molecule perturbation
Measurement: gene expression by L1000 assay

Increased expression (19):
1060P11.3, ADD3, ASPN, CALD1, CD9, COL11A1, ERLIN2, GULP1, H1-2, IFITM3, ISYNA1, MAGEA3, MAGEA6, MAOA, PLA2G2A, PLPBP, PPP1R3C, RPS4Y1, SCNN1A

Decreased expression (44):
- JADE1 (jade family PHD finger 1)
- ARID4B (AT-rich interaction domain 4B)
- ID1 (inhibitor of DNA binding 1)
- DUSP6 (dual specificity phosphatase 6)
- POLR1D (RNA polymerase I and III subunit D)
- INHBB (inhibin subunit beta B)
- ABCC3 (ATP binding cassette subfamily C member 3)
- SOX4 (SRY-box transcription factor 4)
- CCNF (cyclin F)
- KRT81 (keratin 81)
- TOB2 (transducer of ERBB2, 2)
- LTF (lactotransferrin)
- TKT (transketolase)
- GRWD1 (glutamate rich WD repeat containing 1)
- NETO2 (neuropilin and tolloid like 2)
- MYC (MYC proto-oncogene, bHLH transcription factor)
- RGS2 (regulator of G protein signaling 2)
- TIMM9 (translocase of inner mitochondrial membrane 9)
- RAB20 (RAB20, member RAS oncogene family)
- FGF13 (fibroblast growth factor 13)
- RPP38 (ribonuclease P/MRP subunit p38)
- HMGCS1 (3-hydroxy-3-methylglutaryl-CoA synthase 1)
- JMJD6 (jumonji domain containing 6, arginine demethylase and lysine hydroxylase)
- LDLR (low density lipoprotein receptor)
- SPRY2 (sprouty RTK signaling antagonist 2)
- PHLDA1 (pleckstrin homology like domain family A member 1)
- TGFBR3 (transforming growth factor beta receptor 3)
- HMOX1 (heme oxygenase 1)
- TENT5A (terminal nucleotidyltransferase 5A)
- TIPARP (TCDD inducible poly(ADP-ribose) polymerase)
- PDE4D (phosphodiesterase 4D)
- CEBPB (CCAAT enhancer binding protein beta)
- MMP7 (matrix metallopeptidase 7)
- DKK1 (dickkopf Wnt signaling pathway inhibitor 1)
- PLK1 (polo like kinase 1)
- NRIP1 (nuclear receptor interacting protein 1)
- MCL1 (MCL1 apoptosis regulator, BCL2 family member)
- KEAP1 (kelch like ECH associated protein 1)
- CLK4 (CDC like kinase 4)
- CFD (complement factor D)
- TGFBR2 (transforming growth factor beta receptor 2)
- PLK2 (polo like kinase 2)
- PIK3R1 (phosphoinositide-3-kinase regulatory subunit 1)
- NUP62 (nucleoporin 62)
